# CPC012 ASC 24H-a8674-10.0

Organism: Homo sapiens
Source: Enrichr library LINCS L1000 Chem Pert
Set type: genes differentially expressed after treatment with a drug or compound
Resource: https://clue.io/

Up-regulated or higher (84):
ABHD2 ADCYAP1 AGXT AKIRIN2-AS1 ALOX5AP ANP32A APBB2 APOBR ARHGEF10 ARID4B ASB4 ASRGL1 ASS1 BCL2L10 BNC2 C5 CAPG CCL25 CD209 CD81 CDC5L CDH17 CDH3 CDHR1 CEP135
CHIC2 CHRNA5 CLIP1 COL1A2 COPS8 CPA4 CTRB2 DIPK2B DKK3 DPM2 DTNA E2F2 EID1 ENDOU ERAP1 ERLIN1 ESR1 FASTKD1 FXR1 GAL3ST1 GPD1 GPR31 GREM2 GRM5 GUCY1B1
GUCY1B2 GYS1 H3C11 HAVCR1 HIC2 HOXB8 HSD17B11 HSPA1A IFT74 ITGB5 ITPR2 JUN LYST MAIP1 MVB12B MYO1F NRIP1 NRXN2 PHC1 PPP4C RBM15B SMC1A STK10 STUB1 TBC1D1
TGM3 TMEM50A TRAPPC3 TUBB6 UBQLN2 UTP25 ZNF821 ZNF83 ZNF862

Down-regulated or lower (57):
- ATP6V0E1 (ATPase H+ transporting V0 subunit e1)
- GYG2 (glycogenin 2)
- KIF5B (kinesin family member 5B)
- ASMT (acetylserotonin O-methyltransferase)
- ERG (ETS transcription factor ERG)
- ATF4 (activating transcription factor 4)
- DMWD (DM1 locus, WD repeat containing)
- MELK (maternal embryonic leucine zipper kinase)
- IKBKE (inhibitor of nuclear factor kappa B kinase subunit epsilon)
- CAPZA1 (capping actin protein of muscle Z-line subunit alpha 1)
- MAP2K2 (mitogen-activated protein kinase kinase 2)
- TAFAZZIN (tafazzin, phospholipid-lysophospholipid transacylase)
- EML3 (EMAP like 3)
- GHR (growth hormone receptor)
- HS3ST3A1 (heparan sulfate-glucosamine 3-sulfotransferase 3A1)
- CCNB2 (cyclin B2)
- PAX8 (paired box 8)
- CAMSAP2 (calmodulin regulated spectrin associated protein family member 2)
- CENPC (centromere protein C)
- GPR135 (G protein-coupled receptor 135)
- GPRASP3 (G protein-coupled receptor associated sorting protein family member 3)
- NTRK2 (neurotrophic receptor tyrosine kinase 2)
- NRG1 (neuregulin 1)
- TDRD3 (tudor domain containing 3)
- FGFR3 (fibroblast growth factor receptor 3)
- ZNF10 (zinc finger protein 10)
- PLPBP (pyridoxal phosphate binding protein)
- PSMD2 (proteasome 26S subunit ubiquitin receptor, non-ATPase 2)
- CDC20 (cell division cycle 20)
- BHLHE40 (basic helix-loop-helix family member e40)
- LYN (LYN proto-oncogene, Src family tyrosine kinase)
- ASGR2 (asialoglycoprotein receptor 2)
- MSH6 (mutS homolog 6)
- HSPH1 (heat shock protein family H (Hsp110) member 1)
- CLEC7A (C-type lectin domain containing 7A)
- DUSP7 (dual specificity phosphatase 7)
- CLCNKB (chloride voltage-gated channel Kb)
- NMRK1 (nicotinamide riboside kinase 1)
- IFT122 (intraflagellar transport 122)
- ATN1 (atrophin 1)
- HNRNPL (heterogeneous nuclear ribonucleoprotein L)
- OLFML2B (olfactomedin like 2B)
- HBB (hemoglobin subunit beta)
- ERAL1 (Era like 12S mitochondrial rRNA chaperone 1)
- CYP51A1 (cytochrome P450 family 51 subfamily A member 1)
- CDS2 (CDP-diacylglycerol synthase 2)
- IDH2 (isocitrate dehydrogenase (NADP(+)) 2)
- GRN (granulin precursor)
- EFCAB14 (EF-hand calcium binding domain 14)
- GUK1 (guanylate kinase 1)
- DGCR6L (DiGeorge syndrome critical region gene 6 like)
- KBTBD11 (kelch repeat and BTB domain containing 11)
- IMPG1 (interphotoreceptor matrix proteoglycan 1)
- TCP11L1 (t-complex 11 like 1)
- RETREG2 (reticulophagy regulator family member 2)
- EPOR (erythropoietin receptor)
- TENT4A (terminal nucleotidyltransferase 4A)
